# ANGPTL3

Organism: Homo sapiens
Source: Harmonizome dataset LINCS L1000 CMAP CRISPR Knockout Consensus Signatures
Set type: gene perturbation
Association: gene-gene associations by differential expression of gene A following perturbation of gene B
Measurement: gene expression by L1000 assay

angiopoietin-like 3. This gene encodes a member of a family of secreted proteins that function in angiogenesis. The encoded protein, which is expressed predominantly in the liver, is further processed into an N-terminal coiled-coil domain-containing chain and a C-terminal fibrinogen chain. The N-terminal chain is important for lipid metablism, while the C-terminal chain may be involved in angiogenesis. Mutations in this gene cause familial hypobetalipoproteinemia type 2. [provided by RefSeq, Feb 2013] (NCBI Entrez Gene Database, 27329)

Increased expression (248):
RNF167, LAMP3, DNAJA3, XPO7, PTPRZ1, MAGEA3, EIF5A, DAXX, CHN1, PRAME, GRB7, AQP9, PTCH1, C1orf115, TNFSF10, ST6GAL1, HBB, CA2, SLC16A1, STOM, GPM6B, PRDX2, MXI1, RARRES1, SLC5A6,
WNT5A, HLA-DRA, SORD, TUBB2A, ZNF395, BEX1, GANAB, PRF1, SLC6A8, DEFB1, ROBO1, FCGR3B, S100A12, SLC22A4, IFI16, NETO2, KLRB1, MARCHF8, ADO, MAFB, NRN1, GATM, SLC4A1, CSRP2, CD74,
NPY1R, CCL4, COL4A5, FABP1, PLAT, IMPDH2, TRIB2, A2M, CPS1, IL2RB, AK4, EPHB2, NID1, LGALS13, IL7R, DRC9, ALDH5A1, MARCKS, GIMAP4, ATP1A1, MCOLN1, CASP1, CAV1, GBP1, TAL1,
CCL5, EIF4B, ADH1C, BTN3A3, FGR, XK, MNDA, RUNX3, NELL2, UNC13B, PDE4B, BTN3A2, AQP1, TMT1A, NUCKS1, CLCN3, MTHFD1, PPP1R11, CARMIL1, SPARC, SFRP1, FGFR2, AQP3, HEY1, JCHAIN,
HLA-DRB1, SORL1, RNF187, HLA-DPA1, PRKCA, ITGB3, TOMM20, HERC5, CTSS, OLFM1, SARAF, CX3CR1, OLFM4, PBX1, GZMA, CSGALNACT1, VSNL1, CLCA2, HCRT, CES1, IVNS1ABP, IRS2, CPOX, ZFP36L1, SELENBP1,
KIFAP3, CD93, COL7A1, CADPS2, KAT7, TNC, LINC00623, DNASE1L3, TAPBP, HLTF, COX15, EIF2AK2, PGAP3, FBXO11, TRMT13, B3GNT1, ENTPD1, DCXR, NTRK2, OAS2, LRIG1, NLGN4X, TMEM45A, SERPINA1, TSC22D1,
CD53, EIF3D, MMD, CFI, RCAN1, BCHE, HSD11B1, SF3B3, SELL, NTS, FECH, S100A9, ACP3, HPD, GPR65, MT2A, RNF144A, UBR7, HSPA13, FKBP4, RNASEH2A, CD86, PCGF2, ALDH6A1, JARID2,
GPR171, AGPAT1, C5AR1, TADA2A, NCAM1, SH3BGRL, TMEM106B, ADD2, TRIM14, IFIH1, GPD1L, DCTN4, EIF1AY, CCL22, TKTL1, DHRS3, C7, CANX, PIPOX, EPB42, LANCL1, GIMAP5, ASAP1, MYO1C, UBE2J1,
TNFSF13B, FCN1, PIP5K1B, ANKRD13C-DT, TDP1, SMARCA2, CBR4, EDNRB, LDLRAP1, GZMB, PJA2, NPL, ACOT7, CCR7, SLC25A37, RAB13, CDC7, DPYD, SLC22A5, MAGEA12, TFAP2C, ARNT2, ALDH1A3, HCP5, MRPS18B,
TFPI, ALAS2, KAT2B, HSPA4, S100A7, GZMK, DIRAS3, TBXA2R, KLRK1, ATRN, FCGR2A, FUS, TPD52, HUWE1, H2AC6, GLUD1, IL18RAP, MMP12, UBQLN2, GLDC, PBLD, TUBB2B, CELSR2

Decreased expression (249):
MAP7, KRT19, SCGB2A1, S100P, PERP, SFRP4, COMP, NNMT, AGR2, TNNT1, TIMM22, DYNLL1, AMIGO2, SLC38A1, CKM, RTN2, MB, TM4SF1, HEBP2, CHAC1, CRYAB, INHBA, AK1, TTN, ACTA1,
NXN, MFAP5, THBS4, PCP4, CKS2, TNNC1, SH3TC1, SLN, ELN, CILP, CRIP1, HSPB1, KLHL41, APOD, KLF6, AREG, PTK2B, CXCL2, TAGLN, PDE4DIP, PHACTR2, GPX3, CTSZ, PLAAT3, AMDHD2,
MYL1, TNNI2, THBS2, PLK2, TIMP3, DCN, MYL2, PHYH, CCNA2, SCGB1D2, SCAF4, NOTCH2NLA, HSPB8, KRT7, TNNI1, GNA11, TESC, TNNC2, F2RL1, NUPR1, POSTN, CEL, NID2, MYOT, KCNE4,
CD55, ATP8B1, MYL11, ARMCX3, CSRP3, EPS8L2, CLDN4, DSP, ASS1, RFTN1, DKK1, PFDN4, PHLDA2, ATP5MG, HSPA1A, PDGFRA, SMPX, MMP1, SMURF2, FST, HOPX, CUX1, TPM3, PPP1R15A, TCF4,
LDOC1, MYO6, LRRC15, AKR1C2, MALL, SMYD3, CLDN3, GCNT3, ANXA3, GUSBP3, POLR2D, CTSD, RRAGC, UGDH, COL16A1, ITGBL1, COL6A3, DLK1, PDLIM5, RGS16, QPCT, CCN2, FN1, TUFT1, KRT8,
PEG10, MXRA7, COL10A1, SERPINF1, SMAD7, SFN, LSM5, MBL2, CDH11, CXCL8, C3orf52, TPM4, MPC2, RIT1, VAMP8, CAVIN1, LCN2, PTGIS, TENT5A, TMEM126B, COX7A1, GALNT3, REXO2, DPYSL2, ECM1,
GNAS, HSPB7, ANKRD10, BTF3P11, MIR22HG, COL2A1, MICAL2, MUC5B, EPCAM, MYH2, LOXL1, CREB1, CA3, GULP1, NOTCH1, ME1, LGR4, CCNG2, NTM, AURKB, IPO13, ADAM9, UGCG, CGRRF1, ACTC1,
NPIPB3, AKR1C1, CAPG, ENC1, ARHGAP29, KLK5, EML3, TFF2, IL18, COX17, TNNT3, OSR2, PDGFRL, SIX1, ACOT9, PLXND1, RHOD, MTCL1, ASNS, PYGM, ATP2A1, AKR1C3, PDLIM3, MEG3, EDN1,
SH3BGR, MYBPC1, DPP4, ARMCX1, PXDN, RUFY3, CHIC2, RABAC1, CKMT2, GLS, IER5, FOLR1, LSR, WSB1, RAB32, ZNF83, EMX2, HOXC6, MYBPC2, ACTN2, ICA1, ASPN, CEBPG, HPGDS, STX3,
ANKRD36, H2AZ1, PTP4A3, APOBEC2, TIMP1, MYOZ2, BAD, ANGPT1, SPINK1, ADAMTS5, ALDH1A1, CGA, AEBP1, AGT, PLEKHM1, TRAPPC3, PAPSS2, PAM, SPOCK1, CTSK, MACROH2A1, STK26, SWAP70, PPP1R14B

Link: https://ncbi.nlm.nih.gov/gene/27329
